CPC020 HA1E 6H-mebendazole-10.0
Homo sapiens, Enrichr library LINCS L1000 Chem Pert

Set type: genes differentially expressed after treatment with a drug or compound
Resource: https://clue.io/

Up-regulated or higher (41):
AAGAB, AAK1, ALG12, ANKRD36BP2, APC2, ARHGEF3, ATF4, ATXN10, BCKDK, BHLHE40, CA4, CACNG4, CCDC144A, CCDC22, CCHCR1, CCL5, CLDN7, CRY2, DNTTIP2, ECD, EHMT1, EIF2B3, EIF2S2, EIF4B, ELAVL1,
GPATCH1, HDAC6, HLA-DMA, HLA-DRA, JPT2, KDR, LINC01565, MBNL1, MNAT1, PROM1, PSMB10, REX1BD, RRAGA, TACC2, TAF4, VPS26C

Down-regulated or lower (51):
ABCC3, ABCE1, ACSBG1, AKTIP, ANK2, ANKRD10, ANXA2P1, ANXA2P2, APIP, ARHGEF17, ARID1A, BAIAP2L2, BCKDHB, CCNC, CD7, CDK19, CHML, COCH, DGKD, DHRS12, DNASE2, DOP1A, DRD1, EPS15, FN1,
GRIN1, GTF2A2, HCN2, HSPG2, HUS1, IFT81, IMPDH1, IPO13, MAP2K7, NPHS2, NUBP2, PATJ, PKLR, POU3F2, PPP6R1, PTK2B, PTPRF, REEP4, RPAIN, RRN3, TMEM267, TNK2, TP53BP1, TPSB2, TRPM3,
ULK2
